# STRN3

Organism: Homo sapiens
Source: Harmonizome dataset CM4AI KOLF21J CRISPRi Gene Perturbation Atlas
Set type: gene perturbation
Association: gene-gene perturbation associations by differential expression of gene A following perturbation of gene B
Measurement: gene expression by RNA-seq

striatin, calmodulin binding protein 3.  (NCBI Entrez Gene Database, 29966)

Increased expression (270):
SLC22A13, PIGZ, SYBU, SHE, ASPA, SMIM17, AMH, KCNH4, OR14A16, SECTM1, PRDM6, IER5L, FAM221B, TBC1D28, SH3TC1, SV2C, CHTF8, RSAD2, PRSS22, FNDC9, CCDC152, ZNF396, CLCF1, GPR179, CST11,
ERFE, CYP2E1, TRIM17, PCDHB7, TKTL1, SPINK4, ROBO4, OR2J2, PAX6, SKOR2, NXPH3, OR10A2, RAI2, IL5RA, SSTR1, HES4, TM4SF5, TRIM15, CD300A, TSHZ1, SLC44A4, ABCA4, PRDM1, NWD2, PNLDC1,
SLC10A6, TLDC2, LHX1, NPB, HRG, PCDHGA9, GNG13, TCP11, SCNN1G, GABRA4, SEPSECS, SLC39A4, ABCG5, GUCY2F, ZNF556, GMFG, TNS4, ETNK1, PRSS36, TPH1, SPATA31G1, GPX6, LTB4R2, CXCL13, FOXN4,
ANO3, TMPRSS7, TMPRSS4, NEURL3, SAG, ABCA9, LEKR1, WNT9B, ROPN1B, GIPC3, LORICRIN, CIMIP2B, CIMIP4, ZC3H11C, THSD8, ADAMTSL4-AS2, LOC124902436, MDFIC2, MINDY4B, H3C3, TENT5D, RNF227, FLACC1, LRRC72, PLB1,
S100B, ATP13A4, DNAI2, TAS2R5, GPR6, GJA3, HLCS, HRH1, HRH4, SLC6A3, UCN, FGD2, CDH9, TMEM229A, PCDHA7, PTPRC, ARMS2, SPDYC, C1QTNF7, SH3TC2, SLC45A2, GOLGA7B, OR8D4, THPO, VSX2,
CLEC3A, ITK, ARL5C, USP26, TTBK1, PKHD1L1, NOX3, SLC7A9, TDRD10, GABRR1, RANBP3L, LMOD3, COX7B2, VWA3A, VWA3B, LYL1, ARR3, EFCAB3, CERKL, APOF, PCDHGB1, NACA2, GFI1B, MYF6, TMEM132E,
SHOX2, CT55, RNF112, SLC13A2, NXNL2, IL18, IL1B, PRTN3, F13B, RGS8, CALY, NKX6-2, ABLIM3, MEIS1, MEPE, CXorf58, NPY2R, SLC36A2, PDCD1LG2, HTR1B, TF, CHI3L2, LIME1, KLK15, KLK11,
RBMXL3, SPATA9, C8G, CTXN2, SPEF1, LY96, SLC17A8, ART4, SYTL4, ZPLD1, ZNF214, ANGPTL5, GPRC5D, SHISA3, SCN3B, OXER1, LPO, TGM1, TGM6, ITGA8, TRPM5, CETP, VAC14, LY6G5C, HHIPL2,
ATP6V0D2, CHRM4, VTCN1, ABCA10, NLRP5, MLC1, SPINT4, B4GALT1, GNG8, AMER2, FEZF2, TBPL2, DES, NTSR2, ALOX15B, NRGN, IFI16, MS4A12, C9orf50, BEX5, SLU7, LOC124906010, FAM135A, PARP10, F10,
RRM1, SIL1, CDHR2, LDHAL6A, EPN1, DDX47, PGK1, ACKR3, NUMA1, UBXN2A, EVI5, CHST11, HINT1, FUCA1, MRPS27, COPZ1, POGK, MPND, CCDC134, APLF, RBBP4, RO60, MAP2K2, KRTCAP3, ZSWIM6,
LARP4B, HPN, ITGB5, GPT2, ZNF814, SLITRK5, RNF181, SALL1, UNG, PPIP5K2, CPEB2, TAF7, KCTD7, TARBP2, AIFM2, GSDMB, USP32, PAM, KMT5B, PPP1R13L

Decreased expression (106):
- ABCB4 (ATP binding cassette subfamily B member 4)
- HHIPL1 (HHIP like 1)
- NTM (neurotrimin)
- LPP (LIM domain containing preferred translocation partner in lipoma)
- ZNF714 (zinc finger protein 714)
- EIF3I (eukaryotic translation initiation factor 3 subunit I)
- TAPBP (TAP binding protein)
- ARL11 (ARF like GTPase 11)
- NDRG2 (NDRG family member 2)
- SOX6 (SRY-box transcription factor 6)
- NUTM1 (NUT midline carcinoma family member 1)
- CXXC5 (CXXC finger protein 5)
- DBT (dihydrolipoamide branched chain transacylase E2)
- BGLAP (bone gamma-carboxyglutamate protein)
- MMP26 (matrix metallopeptidase 26)
- CCDC80 (coiled-coil domain containing 80)
- HPD (4-hydroxyphenylpyruvate dioxygenase)
- POLR2I (RNA polymerase II subunit I)
- FBXO43 (F-box protein 43)
- ACACA (acetyl-CoA carboxylase alpha)
- GHITM (growth hormone inducible transmembrane protein)
- MUC16 (mucin 16, cell surface associated)
- ACTR3 (actin related protein 3)
- TMEM196 (transmembrane protein 196)
- RPL14 (ribosomal protein L14)
- SLC25A3 (solute carrier family 25 member 3)
- PRDX1 (peroxiredoxin 1)
- PMFBP1 (polyamine modulated factor 1 binding protein 1)
- OR52N2 (olfactory receptor family 52 subfamily N member 2)
- SPAG6 (sperm associated antigen 6)
- LINC02560 (long independently transcribed non-coding RNA 2560)
- LCN15 (lipocalin 15)
- H4C12 (H4 clustered histone 12)
- ACRBP (acrosin binding protein)
- MYL11 (myosin light chain 11)
- FAM43A (family with sequence similarity 43 member A)
- SMOC1 (SPARC related modular calcium binding 1)
- PIRT (phosphoinositide interacting regulator of transient receptor potential channels)
- BTN1A1 (butyrophilin subfamily 1 member A1)
- EOLA1 (endothelium and lymphocyte associated ASCH domain 1)
- MYRF (myelin regulatory factor)
- CD5 (CD5 molecule)
- CYP2C8 (cytochrome P450 family 2 subfamily C member 8)
- SLC25A45 (solute carrier family 25 member 45)
- BRINP3 (BMP/retinoic acid inducible neural specific 3)
- RNASE1 (ribonuclease A family member 1, pancreatic)
- AGPAT5 (1-acylglycerol-3-phosphate O-acyltransferase 5)
- SQLE (squalene epoxidase)
- SLC51B (SLC51 subunit beta)
- XYLT2 (xylosyltransferase 2)
- CDH12 (cadherin 12)
- GABRQ (gamma-aminobutyric acid type A receptor subunit theta)
- CASS4 (Cas scaffold protein family member 4)
- ZEB1 (zinc finger E-box binding homeobox 1)
- PCDHGA2 (protocadherin gamma subfamily A, 2)
- GPR68 (G protein-coupled receptor 68)
- SLCO1C1 (solute carrier organic anion transporter family member 1C1)
- DYRK3 (dual specificity tyrosine phosphorylation regulated kinase 3)
- ADAMTS18 (ADAM metallopeptidase with thrombospondin type 1 motif 18)
- IL7 (interleukin 7)
- RPF1 (ribosome production factor 1 homolog)
- RAB28 (RAB28, member RAS oncogene family)
- STRN3 (striatin 3)
- PDCD6 (programmed cell death 6)
- RP1L1 (RP1 like 1)
- POLD2 (DNA polymerase delta 2, accessory subunit)
- PLIN5 (perilipin 5)
- WSCD2 (WSC domain sialate O sulfotransferase 2)
- TTLL5 (tubulin tyrosine ligase like 5)
- CMKLR2 (chemerin chemokine-like receptor 2)
- MMP21 (matrix metallopeptidase 21)
- MT1E (metallothionein 1E)
- PMS2 (PMS1 homolog 2, mismatch repair system component)
- NADK (NAD kinase)
- TOP2B (DNA topoisomerase II beta)
- PURB (purine rich element binding protein B)
- SRRM2 (serine/arginine repetitive matrix 2)
- ZFP36L2 (ZFP36 like 2 zinc finger CCCH-type)
- UNC119 (unc-119 lipid binding chaperone)
- STARD7 (StAR related lipid transfer domain containing 7)
- PTAR1 (protein prenyltransferase alpha subunit repeat containing 1)
- SHARPIN (SHANK associated RH domain interactor)
- DAGLA (diacylglycerol lipase alpha)
- GBA1 (glucosylceramidase beta 1)
- BSG (basigin (Ok blood group))
- PRTFDC1 (phosphoribosyl transferase domain containing 1)
- INPP1 (inositol polyphosphate-1-phosphatase)
- HCFC1R1 (host cell factor C1 regulator 1)
- FKBP5 (FKBP prolyl isomerase 5)
- ZSCAN2 (zinc finger and SCAN domain containing 2)
- GCLC (glutamate-cysteine ligase catalytic subunit)
- INO80E (INO80 complex subunit E)
- AGTRAP (angiotensin II receptor associated protein)
- BCL2L1 (BCL2 like 1)
- PRR11 (proline rich 11)
- DNAJC13 (DnaJ heat shock protein family (Hsp40) member C13)
- PRR15 (proline rich 15)
- DCTN1 (dynactin subunit 1)
- THSD7A (thrombospondin type 1 domain containing 7A)
- MMP24 (matrix metallopeptidase 24)
- MMAB (metabolism of cobalamin associated B)
- GPX4 (glutathione peroxidase 4)
- GALK1 (galactokinase 1)
- NPRL2 (NPR2 like, GATOR1 complex subunit)
- CEACAM1 (CEA cell adhesion molecule 1)
- TNRC6B (trinucleotide repeat containing adaptor 6B)
